Gene set: CPC006 MCF7 6H-cay10618-10.0
Species: Homo sapiens
Database: Enrichr library LINCS L1000 Chem Pert
Set type: genes differentially expressed after treatment with a drug or compound
Resource: https://clue.io/

Up-regulated or higher (55):
ACO2 ACSF2 ADCY2 ADH5 ADRA2A AGK ALMS1 ALOX5AP ARID1A ASPH ASRGL1 BCLAF1 C14orf93 CACNG4 CACNG5 CASKIN2 CCL18 CCL25 CCND2 CD164 CDC14B CLASP2 CLN3 COL8A2 DYRK2
EDA EI24 EIF1AX ELP4 FBXL12 FRS2 GTF2E2 H2BC4 HOMER2 HSD17B11 IFNGR1 IL6ST ITPR1 KIRREL1 LARP1 MAPKBP1 NPHP4 NR0B1 NR0B2 POU5F1P4 PPP1CA PROS1 PTK2B PTPRF SMNDC1
SORBS3 SPAG7 TBC1D1 TLCD3A TRIM13

Down-regulated or lower (23):
NALF2, TRAM2, ELOC, EPB41L1, ACAA1, GSK3A, ASGR1, ANK2, ADAMTS8, NRAS, ATXN7L1, MBD3, GORASP2, NTRK2, PTPRK, TUBB6, MELK, ACRV1, CARMIL1, DDR1, GPD2, DCTN5, EED
